Silenced gene: C10orf105
Species: Homo sapiens
Database: CM4AI KOLF21J CRISPRi Gene Perturbation Atlas, Harmonizome

Up-regulated genes (260):
ABCA9 ACE ADM2 ALDH1A2 ALDOB AMBP ANKRD13D APOBEC3F APOL1 APOOL AQP3 ARHGAP30 ARHGEF15 ASAH2 ASIC3 ATP4B ATPAF1 BDKRB1 BGLAP BHLHE40 BLNK BSPH1 BTNL2 BTNL8 C17orf107
C17orf113 C19orf81 C5orf52 C7 C7orf57 C8orf74 CACNA1D CACNA1F CACNG2 CAD CALHM1 CBY2 CCDC190 CCDC198 CCDC74B CCR3 CETP CFAP107 CFAP92 CHGB CHI3L2 CHIT1 CIBAR2 CIMAP1D CLEC7A
CLNS1A COL15A1 COPS9 COX6A2 CRYGN CSTA CYP2C19 CYP2D6 DIP2A DMP1 DNM3 DRP2 DUSP13B EFCAB9 ELMO3 EML2 ENPP3 ETFBKMT EXOC3L1 FABP1 FABP5 FAM161B FAM3D FAM9B FBRSL1
FBXO39 FBXO40 FCER1A FOXA2 FRYL GATA1 GBP6 GDF9 GFY GIMAP2 GJD2 GMNC GNGT2 GNRHR GPR12 GPR20 GPR37L1 GPR61 GPRC5A GREP1 GSTA1 GYS2 H2BC3 HABP2 HAPLN2
HECTD1 HMX3 HNRNPA3 HPRT1 HSPB6 IL17D IL1A IRF5 JHY KBTBD12 KCNIP3 KCNMB1 KLHL1 KLHL33 KLK13 KLRF2 LAMP3 LBP LILRA6 LMO2 LRRC24 LRRC43 LRRC74A LRRIQ1 LRRTM4
LSM12 LTB4R MADCAM1 MATR3 MBLAC1 MICOS13 MINDY4B MMEL1 MPIG6B MRPS6 MTMR11 MUS81 MYH13 MYH6 MZB1 NAB1 NDUFV2 NFE2L1 NGFR NIPAL4 NLGN4X NLRC3 NLRP14 NLRP6 NME5
NOD2 NOTUM NOX3 NPSR1 NR1H4 NT5C1A NTN5 NUPR1 OPTC OR2A1 OR2D3 OR2I1 OR2T8 OR52B6 OR52H1 OR9H1 ORM2 OXGR1 PACRG PCDHA7 PCDHB8 PCDHGA11 PCDHGA3 PDILT PECAM1
PHKA2 PIH1D2 PIP5K1C PKIA PLEKHD1 PM20D2 POLR2F POLR2J2 POSTN POU3F3 PPP3CB PPP3CC PROCA1 PSG9 PSMA7 PTGIR PXDC1 PXT1 RAB7B RACGAP1 RCBTB2 RHCE RHOC RNF222 RPL14
RPS20 RPS27L RPS3A RPS6KA1 RRH RSPH10B S100A14 SCCPDH SCN2B SERPINB3 SH2D4B SLC26A1 SLC30A10 SLC4A7 SLC7A9 SMCO2 SMIM31 SNAI2 SNN SNRNP27 SOCS2 SOWAHA SPDYE4 STMN4 STPG3
STRIT1 SUDS3 SUMO2 SV2B TAT TBPL2 TEKT5 TEKTL1 TEX29 THAP6 TICAM1 TLCD2 TMBIM4 TMEM102 TMEM88 TMT1A TRDMT1 TTPAL UBE2C UBE2U UBQLNL UNC13C VPREB3 VPS41 VSTM2A
VWA8 WASL WDR81 WFDC6 WNT3A XRN2 YY2 ZC2HC1B ZNF217 ZXDA
